Organism: Homo sapiens
Source: Enrichr library LINCS L1000 Chem Pert
Set type: genes differentially expressed after treatment with a drug or compound
Resource: https://clue.io/

Up-regulated or higher (76):
- ADAM28 (ADAM metallopeptidase domain 28)
- ADARB1 (adenosine deaminase RNA specific B1)
- ADCYAP1 (adenylate cyclase activating polypeptide 1)
- ADD3 (adducin 3)
- ADGRG1 (adhesion G protein-coupled receptor G1)
- AGK (acylglycerol kinase)
- AGL (amylo-alpha-1,6-glucosidase and 4-alpha-glucanotransferase)
- AKAP13 (A-kinase anchoring protein 13)
- AP2S1 (adaptor related protein complex 2 subunit sigma 1)
- APOBEC3G (apolipoprotein B mRNA editing enzyme catalytic subunit 3G)
- ARID1A (AT-rich interaction domain 1A)
- ATP6V0A1 (ATPase H+ transporting V0 subunit a1)
- BET1 (Bet1 golgi vesicular membrane trafficking protein)
- BLK (BLK proto-oncogene, Src family tyrosine kinase)
- BRD2 (bromodomain containing 2)
- C2orf68 (chromosome 2 open reading frame 68)
- CALU (calumenin)
- CALY (calcyon neuron specific vesicular protein)
- CAPN10 (calpain 10)
- CASC3 (CASC3 exon junction complex subunit)
- CDC42 (cell division cycle 42)
- CFH (complement factor H)
- CGGBP1 (CGG triplet repeat binding protein 1)
- CHRNA3 (cholinergic receptor nicotinic alpha 3 subunit)
- CLASP2 (cytoplasmic linker associated protein 2)
- CREM (cAMP responsive element modulator)
- DENR (density regulated re-initiation and release factor)
- DKFZP434A062 (uncharacterized LOC26102)
- DMWD (DM1 locus, WD repeat containing)
- DNAH3 (dynein axonemal heavy chain 3)
- DNAH6 (dynein axonemal heavy chain 6)
- DPM2 (dolichyl-phosphate mannosyltransferase subunit 2, regulatory)
- DPY19L1 (dpy-19 like C-mannosyltransferase 1)
- DTNA (dystrobrevin alpha)
- EFR3B (EFR3 homolog B)
- EHD2 (EH domain containing 2)
- ELP4 (elongator acetyltransferase complex subunit 4)
- EPHA3 (EPH receptor A3)
- EPS15 (epidermal growth factor receptor pathway substrate 15)
- ERG (ETS transcription factor ERG)
- F11R (F11 receptor)
- FASTKD5 (FASTK mitochondrial RNA regulator 5)
- FN1 (fibronectin 1)
- FOSL2 (FOS like 2, AP-1 transcription factor subunit)
- FOXD2 (forkhead box D2)
- FRS2 (fibroblast growth factor receptor substrate 2)
- GFAP (glial fibrillary acidic protein)
- GRIN2A (glutamate ionotropic receptor NMDA type subunit 2A)
- HCK (HCK proto-oncogene, Src family tyrosine kinase)
- HFE (homeostatic iron regulator)
- HK1 (hexokinase 1)
- IGSF9B (immunoglobulin superfamily member 9B)
- IMPG1 (interphotoreceptor matrix proteoglycan 1)
- ITGA2B (integrin subunit alpha 2b)
- KLHL9 (kelch like family member 9)
- LEPR (leptin receptor)
- LOC1720
- MLNR (motilin receptor)
- NOS3 (nitric oxide synthase 3)
- NOX4 (NADPH oxidase 4)
- NRTN (neurturin)
- NTRK2 (neurotrophic receptor tyrosine kinase 2)
- OSGIN1 (oxidative stress induced growth inhibitor 1)
- PKP3 (plakophilin 3)
- PSMD9 (proteasome 26S subunit, non-ATPase 9)
- PTK2B (protein tyrosine kinase 2 beta)
- RHO (rhodopsin)
- SEC61A2 (SEC61 translocon subunit alpha 2)
- SMC1A (structural maintenance of chromosomes 1A)
- SNTB2 (syntrophin beta 2)
- SPAG7 (sperm associated antigen 7)
- SPR (sepiapterin reductase)
- TBC1D1 (TBC1 domain family member 1)
- TRIM13 (tripartite motif containing 13)
- UBE2C (ubiquitin conjugating enzyme E2 C)
- YIPF1 (Yip1 domain family member 1)

Down-regulated or lower (63):
HDC FLNB ATOX1 BMP3 ARHGAP25 AHNAK CYP2A7 COPB2 APOC2 GDF10 CHI3L2 APOC4 NALF2 BLVRA DSG2 RNPS1 ZNF586 DNAI2 HEBP1 FGFR2 ABCG1 ATXN10 APBA2 ADH5 EIF2B2
LINC01565 FTCD AGFG2 HOMER2 TRPV6 RIGI GIT2 GP2 ARHGAP11A DKC1 SMYD3 GET1 PLPP1 CLUL1 LPGAT1 SH3BP5 IGFBP1 HLA-DMA RGS2 CNOT4 HNRNPH2 ABCA5 CYP1A1 ASPH DDX6
BATF EPS8L1 BRD4 HLTF CDC40 HOXA11 MELK AKR1C1 MAGOHB XPNPEP2 TMEM109 CFLAR HLF

Gene set: CPC001 HA1E 6H-wortmannin-10.0
